Gene set: GSE147662 3 V 1 NICOTINAMIDE MOUSE
Species: Mus musculus
Database: Enrichr library RummaGEO DrugPerturbations 2025
Study: GSE147662
Set type: genes differentially expressed after treatment with a drug or compound
Resource: https://rummageo.com/

Up-regulated or higher (992):
Abca4, Abca5, Abcb1b, Abcc1, Abcg2, Abhd14b, Abhd16a, Abhd4, Abhd8, Acad10, Acot11, Acox1, Acsl3, Adam22, Adamtsl5, Adarb1, Adcy6, Adcy9, Adgre5, Adgrg1, Adgrg2, Adgrl2, Adgrl4, Afap1l1, Afdn,
Agpat3, Agrn, Ak1, Akap7, Alcam, Aldh1l1, Aldh2, Aldh7a1, Aldoa, Aldoc, Alpk1, Als2, Als2cl, Amotl2, Ampd2, Ampd3, Anapc2, Angel1, Angpt1, Ank, Ankrd63, Anxa5, Anxa7, Anxa9, Aph1b,
Aplp2, Apoe, App, Aqp9, Por, Arhgap23, Arhgap28, Arhgap29, Arhgap31, Arhgap6, Arhgef12, Arhgef17, Arhgef25, Arhgef28, Arhgef40, Arhgef5, Arl6, Armcx1, Armcx2, Armcx6, Arrb1, Arrdc4, Dok1, Art4, As3mt, Asah2,
Asns, Asph, Atg2a, Atg9a, Atn1, Atp11a, Atp6v1a, Atp8a1, Atxn1, B3galt1, B4galnt4, B4galt4, B4galt6, Bag3, Basp1, Batf, Batf2, Bcam, Bcl11b, Bcl2l2, Bcl3, Bex2, Bex4, Bgn, Bhlhe40,
Bin2, Blvrb, Bmp1, Bmp4, Bmpr1a, Bmpr2, Bpgm, Brip1, C1qtnf12, C1qtnf6, C1rl, Ca2, Cacnb2, Cadps2, Camk1, Camkk1, Camsap3, Capg, Capn5, Card10, Card19, Castor1, Cavin1, Cavin2, Cavin3,
Cbarp, Cbx6, Cbx7, Cc2d1a, Cc2d2a, Ccdc112, Ccdc136, Ccdc149, Ccdc171, Ccdc28a, Ccdc8, Ccdc91, Ccl27a, Ccm2l, Ccnd1, Ccpg1, Cd200r1, Cd302, Cd38, Cd55, Cd63, Cd9, Cd99l2, Cdc42bpa, Cdc42bpb,
Cdc42ep4, Cdcp1, Cdk18, Cdkn1c, Cebpb, Cep126, Cep170b, Cep19, Cers4, Cfap96, Chchd7, Chpf2, Chrnb1, Cimap1b, Cited2, Cldn12, Cldn5, Clec1a, Clec1b, Clec9a, Clip3, Cln3, Clstn1, Clstn3, Cltb,
Clu, Cmas, Cmtm4, Cnot12, Col16a1, Col18a1, Col4a1, Col4a2, Coq8a, Cpne8, Cpq, Cpt1a, Cracd, Cracr2b, Creb3l2, Crebrf, Creg1, Crim1, Crispld1, Cryzl1, Csf1, Csf3r, Csgalnact1, Csgalnact2, Csrp2,
Ctnnal1, Ctnnd1, Ctsc, Ctsf, Ctso, Cttn, Cuedc1, Cul9, Cyp26b1, Cyp4b1, Cyp4v3, Cyp7b1, Cysltr2, Cyyr1, Dab2ip, Dach1, Dapp1, Def8, Dennd11, Dennd1c, Dennd2d, Dennd4a, Dgkg, Dhrs11, Diaph1,
Dio2, Dip2c, Dlg3, Dlk1, Dmpk, Dmwd, Dmxl2, Dnaaf3, Dnaja4, Dnajb2, Dnajb4, Dnmbp, Dock1, Dock5, Dock6, Dock7, Dst, Dstn, Dtd1, Dusp1, Dusp16, Dusp3, Dusp4, DYNLT2, Dynlt3,
Ece1, Eepd1, Efcab14, Efcc1, Efna1, Efnb1, Egr1, Ehbp1, Ehd3, Lbp, Eid2, Elac1, Elmo3, Emcn, Emilin1, Eml2, Eng, Enpp4, Enpp5, Hlf, Epb41, Ephb4, Eps8, Eps8l2, Erc1,
Erich1, Erln, Esam, Erf, Ets2, Eva1b, Evc, Evc2, Exoc3l, Exoc3l2, Exoc6b, Ext2, Extl3, Eya1, Eya2, Ezh1, F11r, F2r, F2rl3, Fads1, Fam110c, Fam117b, Fam169a, Fam171a1, Fam184a,
Fam217b, Fbxo10, Fbxo9, Fcgrt, Fcho2, Fchsd1, Fgd1, Fgd3, Fgd5, Fgf11, Fgfr3, Fggy, Fhdc1, Fhl1, Fkbp10, Fkbp9, Flad1, Fli1, Flot1, Flot2, Flt3l, Flywch1, Flywch2, Fmo5, Fnbp1l,
Foxd2, Foxj2, Frrs1, Fry, Fstl1, Fzd3, Gaa, Gabarapl1, Gabbr1, Gadd45g, Galm, Galnt6, Garre1, Gas6, Gata2, Gata3, Gbx2, Gclm, Gcnt2, Ggact, Ggh, Ghrl, Gipc3, Gkap1, Glul,
Gmnn, Gnat2, Gng11, Gp1ba, Gp5, Gp9, Gpr137, Gpr162, Gpr183, Gprasp1, Gprasp2, Gprc5b, Grb10, Grik5, Grina, Gripap1, Grk3, Gse1, Gstt1, Gucy1a1, H1f0, H1f10, Hacd4, Hdac11, Hdgfl3,
Heatr5a, Hemgn, Hid1, Hk1, Hk2, Hk3, Hmgcl, Hmgn3, Hnmt, Cpd, Hoxa10, Hoxa3, Hoxb2, Hoxb3, Hoxb4, Hoxb5, Hoxb6, Hoxb8, Hpgds, Hscb, Hsd17b10, Hsd3b7, Hspa12b, Htr2a, Ica1,
Idh1, Ids, Ier3, Ifih1, Igf1r, Igf2bp1, Igip, Igsf10, Ikzf2, Il11ra1, Il15ra, Il1rapl2, Il27ra, Impact, Inafm1, Inf2, Inpp4b, Inppl1, Iqsec1, Irak3, Irf2bpl, Irf6, Isg20, Itga2b, Itga5,
Itga6, Itgb3, Itih5, Itm2a, Itprid2, Itpripl2, Itsn1, Jak2, Jak3, Jam2, Jam3, Kank3, Kcnip3, Kcnk5, Khk, KIAA1614, Kif21a, Kifap3, Kit, Kiz, Klf10, Klf8, Klf9, Klhl23, Klhl36,
Klhl4, Klk8, Krt18, Lama5, Lamp2, Lancl3, Lcp2, Ldaf1, Ldhb, Ldhd, Ldlrap1, Letm2, Lgals3bp, Lgals4, Lmo2, Lonp2, Lonrf3, Lpar6, Lratd2, Lrch2, Lrfn1, Lrpap1, Lrrc49, Lrrc70, Lsr,
Lst1, Ltb, Ltbp3, Ltbp4, Ltbr, Lurap1, Lysmd2, Mab21l2, Maff, Mafg, Maged1, Maged2, Magee1, Mageh1, Mamdc2, Man2b2, Mansc1, Maoa, Map7d3, Mapk12, Mapkapk3, Mapre3, Marchf8, Marveld1, Mast4,
Matk, Matn4, Mboat2, Mctp1, Mdfi, Mecom, Med12l, Megf8, Meis1, Hgf, Mettl27, Mfhas1, Mfsd6, Mgrn1, Mindy1, Mink1, Mkrn1, Mllt3, Mmp14, Mmrn1, Morc4, Mpdz, Mpl, Mpzl1, Mrpl52,
Mrtfb, Mtap, Mtcl2, Mtfr1l, Mthfr, Mtss2, Muc13, Mycbp2, Mycn, Myct1, Mylk, Myo1e, Myo1d, Myo5c, Myof, Nab1, Nab2, Nadk2, Nap1l3, Naprt, Nav2, Nbdy, Nbea, Nceh1, Nckap1,
Ncoa1, Ndn, Ndrg1, Ndrg2, Nedd4, Neo1, Nfat5, Nfatc2, Nfe2, Nfia, Nfic, Nfix, Nhsl3, Ninj1, Nipsnap2, Nkx2-3, Nlgn2, Nmnat3, Nol4l, Npdc1, Npr2, Nr1d2, Nr3c2, Nrbp2, Nrip1,
Nrxn1, Nsmf, Nt5c3, Nudt14, Numbl, Nupr1, Nwd1, Nynrin, Obsl1, Ocln, Ocrl, Ophn1, Ormdl3, Osbpl1a, Osgin1, Otub2, P2rx1, P3h3, P3h4, Pabpc1l2b, Padi4, Pafah2, Palld, Pals1, Panx2,
Paqr7, Pard3b, Parp12, Parp4, Pawr, Pbx1, Pbx3, Pccb, Pcdh7, Pcdhgb4, Pcgf2, Pcp4l1, Pde1b, Pde8a, Pde9a, Pdgfd, Pdlim1, Pdlim2, Pdlim7, Pdp1, Pdzk1ip1, Pear1, Pex11a, Pfkm, Pfkp,
Pgap4, Pgap6, Pglyrp2, Pgm1, Phactr1, Phf1, Phf21b, Pigg, Pip4p2, Pitpnm1, Pak1, Pkn3, Pla2g4a, Plag1, Plcb2, Plcb3, Plcb4, Plcl1, Pld3, Plec, Plekha5, Plgrkt, Plk2, Plod2, Plppr3,
Pls3, Plscr2, Plscr4, Plxdc2, Plxna1, Plxna3, Plxnc1, Pnck, Podnl1, Podxl, Ppfibp2, Ppic, Ppp1r13b, Ppp1r26, Ppp1r3e, Ppp1r9a, Ppp1r9b, Prcp, Prdm16, Prdm5, Prex2, Prickle1, Prkaa2, Prkag2, Prkar2b,
Prkch, Prkcq, Pkd2, Prkg1, Procr, Prodh, Pros1, Prpf40b, Prr13, Prrg4, Prtn3, Prxl2a, Psma8, Ptger3, Ptger4, Ptgs1, Ptk2b, Ptk7, Ptpn12, Ptpn14, Ptpn21, Pttg1ip, Pygl, Qsox1, Rab11a,
Rab11fip3, Rab11fip5, Rab18, Rab20, Rab27b, Rab32, Rab37, Rab38, Rab6b, Rai14, Ramp2, Rap2a, Rapgef3, Rarb, Rarg, Rasip1, Rassf6, Raver2, Rbbp9, Rbfox2, Rbl2, Rbms2, Rbp1, Rbpjl, Rbpms,
Rbpms2, Rcan3, Rcn3, Rdh10, Rec8, Reep2, Rell2, Renbp, Rgmb, Rgs1, Rgs18, Rhbdd2, Rhbdf1, Rhobtb3, Rhof, Rhoj, Rida, Rin2, Rnf11, Rnf125, Rnf208, Rnf217, Rnf24, Rnf25, Ro60,
Robo4, Ror2, Rora, Rorc, Rps6ka6, Rps6kc1, Rragb, Rras, Rsad2, Rtkn, Runx1t1, Rusc2, Rxra, Ryk, S100a1, S100a6, S1pr1, Sall2, Samd12, Samd14, Samd9l, Samhd1, Sash1, Sbno2, Sbspon, Scamp1,
Scarf1, Scml2, Sdc2, Sdcbp, Sdsl, Sec14l1, Selenom, Selenon, Selp, Sema6b, Sema7a, Septin5, Septin8, Sertad1, Sertad2, Setbp1, Sfrp1, Sgf29, Sgms1, Shank3, Shfl, Shroom4, Six5, Ski, Slamf1,
Slc12a2, Slc16a12, Slc16a2, Slc16a9, Slc18a1, Slc18a2, Slc22a17, Slc24a5, Gda, Slc26a1, Slc27a6, Slc2a1, Slc2a3, Slc2a8, Slc35e4, Slc37a1, Slc48a1, Slc6a15, Slc7a4, Slc7a8, Slc8a1, Smad1, Smagp, Smarca2, Smarcd3,
Smpdl3a, Snap23, Snap47, Snx14, Snx33, Socs3, Sorbs3, Sord, Sox13, Sox18, Sox6, Spaca6, Spire1, Spmip4, Spns2, Spo11, Spred3, Sptbn4, Srd5a1, Srgap3, Srxn1, St3gal1, Stard10, Stard4, Stat3,
Stat5a, Stau2, Stk39, Stxbp1, Stxbp4, Stxbp5, Sult1a1, Susd3, Syde1, Syngap1, Sytl5, Tacstd2, Taf9b, Tal1, Tamalin, Tas1r1, Tatdn3, Tbc1d12, Tbc1d9, Tbkbp1, Tbxas1, Tcea2, Tceal1, Tceal5, Tceal8,
Tcf15, Tcp11l1, Tdrd7, Tdrd9, Tead2, Tek, Tfec, Tfpi, Tfr2, Tgfbi, Tgfbr3, Tgm1, Tgm2, Tie1, Timp2, Tinagl1, Tjp1, Tjp2, Tle2, Tle6, Tmbim4, Tmem140, Tmem158, Tmem164, Tmem176a,
Tmem176b, Tmem205, Tmem238, Tmem271rt, Tmem40, Tmem63a, Tmem9, Tmie, Tmtc2, Tnfaip2, Tnfrsf18, Tnfrsf1a, Tnfsf10, Tnfsf12, Tnfsf14, Tnfsf4, Tnip1, Tnip2, Tnip3, Tns2, Tom1l1, Tom1l2, Tor4a, Tpm1, Treml2,
Trib2, Trib3, Trim47, Trim6, Trim62, Trim8, Trip6, Triqk, Tro, Trpc1, Trpc6, Tspan14, Tspan4, Tsr2, Ttc28, Ttc39b, Txnip, Uap1l1, Uba7, Ube2l6, Ubl7, Ubqln2, Unc13d, Unc45b, Unc5a,
Usp32, Usp54, Vamp5, Vamp8, Vash1, Vdr, Vill, Vipr2, Vldlr, Vmp1, Vsig2, Vwf, Wdfy3, Whamm, Wls, Wwtr1, Xk, Zbtb20, Zbtb38, Zbtb4, Zc3h6, Zcchc14, Zdhhc1, Zdhhc17, Zfand5,
Zfhx2, Zfp239, Zfp385a, Zfp462, Zfp467, Zfp512b, Zfp516, Zfp521, Zfp532, Zfp57, Zfpm1, Zfr2, Zfyve9, Zg16, ZNF23

Down-regulated or lower (568):
Plbd1 Nusap1 Rad51ap1 Filip1l Ncapd2 Dusp6 Slc27a2 Rnf157 Klb Ddias Card6 Ung Adamts4 Megf10 Drc7 Maml3 Ccr7 Nek2 Enc1 Asf1b Card11 Lck Mybl2 Cds1 Pla2g4d
Kmo Plekha7 Slc29a1 Lrp1 Col27a1 Lef1 Cd6 Nasp Hmmr Akap12 Rbbp8nl Odad2 Fen1 Fbxo39 Bpifb4 Esco2 Mcm5 Ccl5 Tedc1 Cdt1 Cd19 Cenps Anln Fbxo5 Vamp5
Il31ra Kif20b Cnn3 Cd33 Lpcat2 Atp6v1e2 Stil S1pr3 Mastl Stambpl1 Steap3 Ska3 Tespa1 Or6k2 Zfp367 Kntc1 Rad51b Cks2 Ephb2 Nuf2 Nsg2 Chdh Lrrc25 Kif15 Ttyh2
Plxdc1 S100a9 Cacng2 Rubcnl Ndc80 Akna H3c13 Atp1a3 Mthfd2 Prss57 Cdca5 Hrob Evl Crip1 SGO2 Astl Ptger2 Camkv Parp1 Gdpd5 Rrm1 Ncaph Cenpa Akr1d1 Tspan2
Shcbp1 Sgo1 E2f1 Rag1 Nog Fam222a Anxa3 Tmsb10 Igll1 Polq Slc51b Ckap2l St6gal1 Bcat1 Tnfsf11 Edn3 Il17rb Spc24 Pld4 Rasal1 Nlrc3 Fancd2 Cecr2 Troap Arpp21
Ankle1 Il7r Cacna1h Ldlrad4 Bsn Smc2 Gata4 Id3 Prr5 Themis2 Cdc25a Ccnf Pimreg Ubash3a Itgax Aspm Il18r1 Sema3d Nlrp1a KIF4A Slc9a9 Lca5 Ifngr2 Dbf4 Dpp4
Gas7 B4galnt3 Impdh1 Itgb5 Mki67 Sapcd2 Ncf1 Tifab Ccdc9b Ucp2 Rtkn2 Uhrf1 Fzr1 Spns3 H3c1 Cox6a2 Degs2 Ect2 Knl1 Adam19 Lgmn Mreg Gmnn Ntn5 Slc18a1
Cenpp Hp Kif20a Ncapg Dscam Slc43a3 Ly9 Pacc1 Trim59 Cxcr4 Arhgap11a Psma4 Ltf Clspn Cpvl Pou2af1 Icos Scart1 H1f1 Slc2a6 Mzb1 Ercc6l Tmprss4 Cd53 Ly6d
Nrp1 Lrr1 Xrra1 Drgx Tipin Nucb2 Cmya5 Sack1f Mis18bp1 Gpr39 Trem1 Aurkb Irf8 Cdkn3 Slc37a2 Havcr2 Lin9 Tacc3 Dnajb13 Btla Mpo Sass6 Sez6 Wdr62 Wdhd1
Enkd1 H2ac20 Prkcb Nr5a2 Cebpa Sv2a Pif1 Kif17 Rab44 Ube2s Blk Sell Mcm10 Cd180 Pax5 Sema3g Plk4 Ppp3cc Cacnb3 H2ax Eme1 Depdc1b Bin1 Stk31 Tpx2
Il12b Itgal Card9 Dyrk4 Neil3 Kcng1 Knstrn Acss1 Timeless Tlr7 Kif18b Brip1 Ticam2 Tfrc Gria3 Chchd10 Scn4b Pclaf HLA-DOB Lpar1 Dck Ttk Ncapg2 Plac8 Poc1a
Sdc1 Dtl Cmc2 Chek1 Pcdh12 Padi2 Rad54l Cst7 Irf4 Rnaseh2b Mmp11 Cdkn1a Zdhhc14 Cd48 Aurka Gfra1 Rasa4 Plk1 Racgap1 Milr1 Cdc45 Elane Strip2 Mad2l1 Tmprss3
Pmf1 Cdc25c Mybl1 Cebpe Gen1 Rab7b Cass4 Sorl1 Cd79a Sorcs2 Clnk Ckap2 Cit Fbln1 Myl10 Adgrg5 Cpb2 Atp8b4 Ticrr Cep85 Notch1 H1f5 Klhl30 Cdca8 Bard1
Golm1 Kif18a Tmem119 Blnk Vpreb1a Cenph Itk B3gnt7 Atp1b3 Cks1b Ska1 Sparc Tmem229b Myl4 Depdc1a Pik3r6 Cenpn Pkmyt1 Tnfsf8 Rad18 Otulinl Cdc7 Cenpk Nedd9 Cyb561a3
H2ac4 Col19a1 Fanca Cenpm Dlgap5 Il18rap Lig1 Tmtc1 Fanci Esrp1 Nkg7 Dtx4 Cip2a Hpse Spc25 Mst1r Kif14 Dntt Top2a Cd37 Jakmip1 Tnf Stum Palm Slamf6
Iqgap3 Haao Rad54b Rmi2 Rassf4 Csdc2 Kif22 St8sia1 Cx3cr1 Fbxo48 Spag5 Dtx1 Vstm4 Rgcc Atp13a3 Gprin3 Cenpi Vpreb3 Lifr Calcr Rtn4rl1 Stn1 Rgs10 Espl1 Trh
Tmem121 Zbed4 Btg2 Bst1 Nsl1 Hmgb2 Mex3b Lat2 Camk1d Sstr2 Cdca2 Xrcc6 Arl11 Cep55 Jpt1 Ctss Atp1b1 Pask S100a8 Cdc6 Flt3 Chit1 Fignl1 Mgat4d Cep72
Slc35d3 Cybb Arhgap19 Ccnb2 Ly86 Mgst2 Cd28 Rhbdl3 Ulbp1 Oip5 Irag1 Kif23 Jaml Birc5 Cdk5r1 Melk Cdh24 E2f2 Gins1 Hells Sdf2l1 Ezh2 Pole Col9a3 Foxm1
P2rx3 Rgs8 Cdc20 Sack1b Camsap2 Grap2 Atad5 Slamf7 Kcna3 H2ac19 Kif2c Ccna2 Tmem150b Ccnb1 Cenpe Colq Dscc1 Ptgir Cenpf Brca1 Mei4 Lmnb1 Diras2 Slc9a5 Tyms
Arap2 Adcyap1r1 Plekhg3 Ggta1 Rad51 Ccne2 Incenp Tmem108 Spdl1 Pbk Sulf2 Xcr1 Emp1 Tyrobp Macroh2a1 Clec12a Parpbp Lgals1 Ablim1 KIAA0930 Tcf7 Adgrg3 Gpr25 Wdr76 Endod1
Col6a5 Sack1d Gpat3 Mycl Tpm4 Th Satb1 Sh2d5 Ccne1 Tasl Epha2 Fcrla Kif11 Tm6sf1 Psmb11 Bok Aunip Atad2 Gfra2 Ska2 Exo1 Arl5c Ctla4 Dock10 Bub1
Ogn Prr11 Mmp8 Cdkn2c Recql4 Cd52 Ctsg Nt5dc2 Il10ra Lrrc18 Rps6ka2 Ube2c Prim1 Il12a Dynll1 Mctp2 Sez6l Prc1 Fam78a E2f8 Ebf1 Ipcef1 Bub1b Klf2 Rrm2
Ncf4 Gimap4 Cdca3 Tcf19 Sytl2 Zwilch Gtse1 Rgl1 Galnt3 Rag2 Csf1r Bfsp2 Rftn2 Kpna2 Cdk1 Rbm44 Fam167a Cd244a
